Organism: Homo sapiens
Source: Enrichr library LINCS L1000 Chem Pert
Set type: genes differentially expressed after treatment with a drug or compound
Resource: https://clue.io/

Up-regulated or higher (24):
- BAX (BCL2 associated X, apoptosis regulator)
- CDKN1A (cyclin dependent kinase inhibitor 1A)
- CYFIP2 (cytoplasmic FMR1 interacting protein 2)
- DDB2 (damage specific DNA binding protein 2)
- EGFR (epidermal growth factor receptor)
- EIF1AY (eukaryotic translation initiation factor 1A Y-linked)
- GADD45A (growth arrest and DNA damage inducible alpha)
- H2BC5 (H2B clustered histone 5)
- KRT1 (keratin 1)
- MIR22HG (MIR22 host gene)
- NAV2 (neuron navigator 2)
- NT5E (5'-nucleotidase ecto)
- OPTN (optineurin)
- PLAAT3 (phospholipase A and acyltransferase 3)
- PSMB8 (proteasome 20S subunit beta 8)
- RBKS (ribokinase)
- RND3 (Rho family GTPase 3)
- SERPINE1 (serpin family E member 1)
- SESN1 (sestrin 1)
- SOX9 (SRY-box transcription factor 9)
- TAP1 (transporter 1, ATP binding cassette subfamily B member)
- TNFRSF10B (TNF receptor superfamily member 10b)
- TRIM22 (tripartite motif containing 22)
- ZMAT3 (zinc finger matrin-type 3)

Down-regulated or lower (31):
- ID3 (inhibitor of DNA binding 3)
- DHRS2 (dehydrogenase/reductase 2)
- CEMIP (cell migration inducing hyaluronidase 1)
- AURKB (aurora kinase B)
- LEF1 (lymphoid enhancer binding factor 1)
- CDCA4 (cell division cycle associated 4)
- S100P (S100 calcium binding protein P)
- CCNE2 (cyclin E2)
- TMPO (thymopoietin)
- RFC5 (replication factor C subunit 5)
- ST6GALNAC2 (ST6 N-acetylgalactosaminide alpha-2,6-sialyltransferase 2)
- GPC3 (glypican 3)
- EMX2 (empty spiracles homeobox 2)
- USP1 (ubiquitin specific peptidase 1)
- HMGB3 (high mobility group box 3)
- GRWD1 (glutamate rich WD repeat containing 1)
- LCN2 (lipocalin 2)
- GINS2 (GINS complex subunit 2)
- MCM6 (minichromosome maintenance complex component 6)
- DTL (denticleless E3 ubiquitin protein ligase adapter)
- AURKA (aurora kinase A)
- CDC6 (cell division cycle 6)
- MAD2L1 (mitotic arrest deficient 2 like 1)
- GINS1 (GINS complex subunit 1)
- SST (somatostatin)
- CDK1 (cyclin dependent kinase 1)
- COL15A1 (collagen type XV alpha 1 chain)
- CDC45 (cell division cycle 45)
- RRM2 (ribonucleotide reductase regulatory subunit M2)
- ID1 (inhibitor of DNA binding 1)
- RFC3 (replication factor C subunit 3)

Gene list: LJP009 A549 24H-MLN-8054-10
